ME1
Homo sapiens, Enrichr library LINCS L1000 CRISPR KO Consensus Sigs

Set type: genes differentially expressed after knockdown, knockout, mutation or overexpression of the named gene
Resource: https://maayanlab.cloud/sigcom-lincs/#/Download

Up-regulated or higher (242):
ADD3, ADI1, AHCY, ALCAM, APLP1, ARHGAP15, ARHGDIB, ARHGEF10, ARHGEF18, ARNT2, ATP5MC2, BANK1, BASP1, BIRC3, BPHL, BST2, CA2, CASP10, CCDC85B, CCL5, CCNB1IP1, CCP110, CCR7, CD40, CD48,
CD86, CDT1, CHST15, CLDND1, CLEC11A, CLMN, CNPY3, COCH, COG7, COL10A1, CPOX, CRABP2, CRIP1, CRK, CUEDC2, CXCL10, CXCL12, CYP1B1, DCUN1D4, DDX3Y, DDX60, DENND3, DERA, DGLUCY, DHTKD1,
DMTF1, DNAJC6, DUSP6, EEF1A2, EEF1D, EFCAB11, EIF1AY, EIF3H, EIF3I, EIF4B, ENPEP, ERAP2, ERP29, ESD, ETFB, ETNPPL, EVI2A, F12, F2R, FGFR2, FKBP11, FNTA, FSCN1, FXYD2, FXYD5,
GAL, GALC, GALNT6, GBA3, GNPTAB, GPSM3, GPX4, GRB7, GSTO1, HERC5, HERC6, HOMER3, HOXC10, HOXC6, HSPA1A, HSPA2, HSPH1, ICAM2, ID3, IDH2, IFI27, IFI44, IFI44L, IFI6, IFIH1,
IFIT1, IFIT2, IFIT3, IFIT5, IFITM1, IFITM2, IFITM3, IL15, IMPDH2, IRF7, ISG15, KCNJ15, KCNJ16, KDM5D, KMO, KRT7, LAMP3, LETMD1, LGALS1, LGALS9, LIG1, LILRA2, LPAR6, LY6E, MAL,
MDK, MED6, METRN, MGMT, MICB, MMP10, MMP11, MT1G, MT1H, MT1HL1, MT2A, MX1, MX2, MYBL2, MYBPC1, MYRF, NCF2, NCKAP1L, NDUFB1, NKG7, NMI, NOC3L, NRGN, NTRK2, NUSAP1,
NVL, OAS1, OAS2, OAS3, OASL, OLFM1, ORC1, PADI2, PAK1, PARP12, PDE4B, PDGFA, PEBP1, PFDN5, PIEZO1, PIP, PKP4, PLAC8, PLAU, PLEKHA1, PLIN3, PLPBP, POLR2I, PRKCQ, PRPF4,
PRSS12, PSAP, PSMB8, PSMB9, PTGES, PTK2, PUF60, PWP1, PYCARD, RAPGEF5, RBM3, RCBTB2, RGS10, RNASEH2A, RPL14, RPL35, RPL36, RPS4Y1, RPS6KA1, RPS9, RRAS2, RSAD2, RSL1D1, RUNX3, S100A7,
SAP30, SAV1, SCAND1, SCG2, SDF2L1, SELENOW, SERPINB9, SH3TC1, SIVA1, SIX2, SLC1A1, SLC25A6, SLIRP, SNAP25, SNRPF, SORBS3, SP110, SSR4, STMN2, SYT1, TBC1D31, TDP1, TEAD4, TFAP2C, THBS2,
THEMIS2, TIMM9, TNFSF10, TRIM14, TRIM21, TTF1, U2AF1, UBE2L6, UBR7, URM1, USP18, USP9Y, UXT, WASHC4, XAF1, ZNF32, ZNF467

Down-regulated or lower (245):
A2M, ABCD3, ABHD2, ACSL1, ACTC1, ADAM10, ADAM9, ADGRL2, AGAP1, AGR2, AGT, AKR1B10, AKR1C1, AKR1C2, AKR1C3, ALAS1, ALDH1A1, ALDH1A2, ANK2, ANKMY2, ANKRD10, ANKRD11, AP1S2, ARB2A, AREG,
ARL4A, ATXN7, AVL9, AZGP1, BIK, BTBD3, BTG2, C1QA, C1QB, C1S, C4BPA, CADM1, CCL20, CCNB1, CD9, CDH2, CEACAM6, CES1, CHD7, CHI3L1, CLU, CNN1, COL6A3, COLEC12, CPD,
CPE, CTSA, CTSB, CTSL, CTSZ, CUX1, CXCL13, CXCL8, DAB2, DDR2, DDX3X, DES, DHDDS, DHRS2, DLC1, DLG5, DNAJC3, DPP8, DPYSL3, DYNC1LI2, EGR2, EIF1AX, ELP1, EMP1, ENPP1,
EPHA3, FBLN1, FCER1G, FCGBP, FEZ2, FGF13, FGG, FHL1, FILIP1L, FMOD, FN1, FOXF1, GAREM1, GATA6, GLA, GLUL, GNG11, GOLGA8A, GOLIM4, GPC3, GPM6B, GPNMB, GPX2, GSTT1, GULP1,
GYG2, HEPH, HOMER1, HOPX, HSPB8, ID4, IL1R1, IMPA2, IRS1, ITGA6, ITM2A, KANK1, KIF5B, KRT18, LAMA2, LMOD1, LONP2, LPXN, LRP1, LRP10, LRP12, LTBP1, LYN, LYZ, MAF,
MAN2A1, MAP4K3, MAP7, MATN2, MERTK, MET, MFAP5, MFHAS1, MGP, MITF, MMP2, MOCOS, MPPED2, MTCL1, MTMR11, MYH11, NACC2, NAV2, NBPF10, NCAM1, NCOA1, NDNF, NFATC3, NNMT, NOTCH2,
NOTCH2NLA, NPTN, NRCAM, NRP1, OGT, OLFM4, PARVA, PCNA, PCP4, PDGFD, PDLIM3, PEG3, PERP, PFKFB3, PHACTR2, PHLDA1, PIGG, PLA2G2A, PLBD1, PLN, PLS3, PLTP, PMM2, POSTN, PTCH1,
PTGIS, PVALB, PYGL, QPCT, RAB15, RARRES2, RBP4, REG1A, RHBDF1, RHOBTB3, RNASE1, S100A10, S100A11, S100P, SACM1L, SATB2, SCAMP1, SELENBP1, SELENOP, SEMA3C, SEMA5A, SETBP1, SETD6, SKAP2, SLC24A3,
SLC25A46, SLC26A2, SLC38A1, SLC39A6, SLC7A11, SLC7A5, SLCO1B3, SLCO4A1, SLIT2, SMPDL3A, SNTB2, SNX7, SORBS1, SPINK1, SPON2, SPP1, SPRY2, SRC, STAT6, STK26, STK39, SYNM, TARDBP, TBC1D16, TBC1D9,
TGOLN2, THBS4, TIMP3, TM4SF1, TMEM131, TNS3, TOX3, TSPAN5, TSPAN6, TTC39A, TUBB2A, TXNDC9, TYROBP, VWF, WT1, WWTR1, ZFPM2, ZNF587, ZW10, ZWINT
